Set: Microbiota Orchestrates Energy Cold GSE74157 1
Species: Mus musculus
Database: Enrichr library RNAseq Automatic GEO Signatures Mouse
Study: GSE74157
Set type: genes differentially expressed between conditions of a GEO RNA-seq study

Up-regulated or higher (250):
Adh7, Svip, Ppl, Aldh3a2, Sardh, Tbc1d31, Gk5, Ago2, Cyp2c23, Aldh1a1, Lpar5, Nav1, Slc44a3, Marcksl1-ps4, Or2m13, Flvcr1, Hdac4, Lrrc3, Yif1b, Herc2, Nadk2, Bmp2k, Homer2, Sh3rf2, Snx18,
Svil, Tbccd1, Wwp1, Ptprg, Dido1, Ddit3, Sike1, Acnat1, Gpr155, Abat, Mmd, Man2b1, Ppara, Zfp871, Itgb2l, Fam169b, Camk1d, Nat8f5, Slc5a9, Col6a4, Hsd17b13, Lrp6, Mccc1, L2hgdh, Gsta4,
B230219D22Rik, Ren1, Synj2bp, Nid2, Npnt, Ppm1j, Naip6, Zfp169, Fras1, Srrm2, Msh3, C2cd3, Naip5, Gstm7, Nat8f1, Abcc5, Cyp2j9, Mroh7, Fam151a, Col1a1, Prr5l, Cpt1b, Dst, Cttnbp2, F5,
Hhip, Gnptab, Kcnj2, Hexb, Sdad1, Cyp2j6, Zfp937, Rogdi, Tbc1d5, Trim2, Dglucy, Hectd4, Kdsr, Papln, Shisa2, Asnsd1, Gsta5, Slc26a8, Rap2a, Ugt2b5, Szt2, Alpk3, Abcc6, Bcl2l15, Gpr151,
Nnt, Hps3, Slc30a9, Reg3a, 1700025G04Rik, Ugt2b36, Plk2, Ces2g, Slc6a20a, Ces2b, Adgrd1, Col6a1, Nrg1, Tfrc, Erlin1, Maob, Itpripl2, Cd36, Col18a1, Prxl2a, Lman1, Zfp442, Apcdd1, Anxa13, Vps13a,
Mylk3, Gabre, Slc23a2, Ces1f, Arl13b, Map3k13, Brsk1, Akr1c14, Odc1, Nckap5, Syne2, Slc4a7, Kyat1, Fst, Gm43498, Gimd1, Aqp3, Syna, GM21897, Slc6a20b, Myo18a, Sacm1l, Uprt, Ehbp1, Cyp2c29,
Cth, Akr1c12, Dock1, Arnt2, Mims1, Gigyf2, Vps13d, Ugt1a9, Pappa2, Rassf8, BC089597, Lipg, Pgap1, Pnliprp2, Pld1, Golim4, Col3a1, Sh2d4a, Plxna2, Vstm5, Naip3, Faah, Pros1, Ano6, Isoc1,
Zfp280c, Rasgrf2, Nat8f4, Akr1c19, Slc25a42, Gsta1, Scd2, Kmt2c, Mob3c, Ddah1, Dop1b, Sord, Aadac, Phf3, Atp7b, Gata5, Acadl, Btbd3, Pou2af2, A130051J06Rik, Nopchap1, Arhgap21, Gpatch2, Hdac11, Gm7652,
Npl, Naip2, D130043K22Rik, Rdh7, Il1rl1, Scin, Tm4sf4, Flnb, Ncoa7, Ces1e, 2610005L07Rik, Dclk1, Nav2, Dusp12, Dhfr, Gm10557, Gstm2, Ppme1, Adh1, Alg11, Hipk2, Fmn1, Susd2, Bche, Hykk,
Snapc3, Spry2, Tafa3, Rgn, Tcf23, Cyp4b1, Pcbd1, Slc5a4b, Gsta2, Mllt1, Fgf15, Lama1, Armh4, Ces1g, Col1a2, Slc13a1, Hace1, Pcdh19, Hmgxb3, Col6a2, Akr1c13, Slc28a1, Eml4, Plscr1, Flywch1

Down-regulated or lower (250):
Acot7, Cyp2c66, Lbh, Ctsc, Cd164, Serinc2, Igf2bp2, Kdelr3, Slc49a4, Slc35f2, Cst6, Smagp, B3glct, Prss32, Adcy8, Ubald2, Ighg1, Ptk6, Reg3g, Mmp7, Sdcbp2, Sec61b, Barx2, Psmb8, C2,
Nfkbiz, Ifit1bl1, Pim1, Bsdc1, Tuft1, Psma1, Cyp3a44, Pglyrp1, Klf10, Igkc, Prodh, Trp53inp2, Slc30a10, Fam43a, Tnfrsf13b, Ceacam1, Psmb10, Psmb9, Abcc3, Tapbp, Defa29, Txnip, Arpc3, Ly6e, Dio1,
Tnfrsf12a, Fbp1, Muc13, Mov10, Eif6, Lypd8, Pbx4, Mbd2, Cxcl16, Tmem54, Derl3, Itgb5, Guk1, Upp1, Slc51b, Akr1b7, Slc6a9, Sh3bgrl3, Ido1, Tapbpl, Tmbim4, Pgap4, Ctsl, Tnk2, Fth1,
Aplp2, B4galt4, Pnp2, Gch1, Ripk3, Tmem229b, Ppa1, Smad4, Slc16a6, Miga1, Cyp3a25, Slc9d1, Cldn4, Jchain, Pmepa1, B3gnt7, Clca1, Gale, Mptx2, Sort1, Prss30, Tgfbi, Smpdl3a, Noxa1, Pdhb,
Tap2, Stim2, Cox5a, Fcgrt, Efna1, Lama3, Sp110, Eif2s2, Gm9794, Smox, Abhd3, Rnpep, Xk, Ocm, Skil, Cebpd, Fam3d, Nt5e, Lat2, Asns, Nfkbib, Pnp, Slc44a4, Spsb1, Smad7,
Smpdl3b, Igha, AY761184, Defa38, Itgb6, Sccpdh, Slc60a1, Pyroxd1, Arid3a, Arsg, Dnaaf9, Defa37, Mzb1, Tifa, Lypd8l, Capn5, Plaat3, Exoc3l4, Noxo1, Leprot, Pdlim2, Ceacam20, Cd14, Nupr1, Tinagl1,
Slc39a4, Gm6158, Slc22a23, Fntb, Trim40, Endod1, Slco2a1, B4galt1, Psma6, Gars1, Pnpla2, Rasd1, Plekhg3, Rnf24, Slpi, Slc19a1, Cast, Qsox1, Prr13, Fgd6, Dao, Tmigd1, Calm2, Gprc5a, Psmb4,
Lamp2, H2-Q4, Tmsb10, Prdm1, Defa22, Tmem45b, Lax1, Gadd45a, Tmem140, Muc4, H2-Q7, Pla2g2a, Itgb7, Glul, Ndufs4, Kctd14, Cyba, Defa21, Mfhas1, Trim15, Gpr160, Pnrc1, Tmc5, Gpr55, Ceacam10,
Casp4, Npdc1, Mical1, Tlcd2, Apoc2, Ppard, Trp53inp1, Galnt15, Naip1, Farp2, Tmsb4x, Bnip5, Defa5, Reg3b, Ddit4, H2-DMa, Akr1b10, H2-Q6, Coro1b, Ccl6, Sesn1, G6pc1, Sh3bp4, Zswim4, St6gal1,
Unc93b1, Alpk1, Nxf7, Ndufc2, B3gnt3, Baiap2l1, Irf4, Gmds, Cyp2c55, Tmem171, Serpina3g, Ift22, Dmbt1, mt-Nd3, Spink4, Psme2, Ccl24, Trgc2, Rps27l, H2-D1, Mmp28, Pigr, Rhod, Defa43, Apoc2l
